CHEMBL1643306
Homo sapiens, Harmonizome dataset DeepCoverMOA Drug Mechanisms of Action

Link: https://pubchem.ncbi.nlm.nih.gov/compound/27868075
Set type: drug perturbation
Association: gene-small molecule associations by differential expression of gene following small molecule perturbation
Measurement: protein expression by mass spectrometry

High expression (99):
- FGB (fibrinogen beta chain)
- ZNF714 (zinc finger protein 714)
- FN1 (fibronectin 1)
- PRR36 (proline rich 36)
- EPHB3 (EPH receptor B3)
- UBXN2A (UBX domain protein 2A)
- GREB1 (growth regulating estrogen receptor binding 1)
- CELSR1 (cadherin EGF LAG seven-pass G-type receptor 1)
- VAPA (VAMP associated protein A)
- CAV1 (caveolin 1)
- GALNT14 (polypeptide N-acetylgalactosaminyltransferase 14)
- CCDC170 (coiled-coil domain containing 170)
- ABHD4 (abhydrolase domain containing 4, N-acyl phospholipase B)
- TMEM11 (transmembrane protein 11)
- HDIP1 (HDAC and MIER1 interacting protein 1)
- GUK1 (guanylate kinase 1)
- MICOS10 (mitochondrial contact site and cristae organizing system subunit 10)
- FSAF1 (40S small subunit processome assembly factor 1)
- TSPAN5 (tetraspanin 5)
- CDX2 (caudal type homeobox 2)
- ALK (ALK receptor tyrosine kinase)
- PRMT8 (protein arginine methyltransferase 8)
- RMND5B (required for meiotic nuclear division 5 homolog B)
- RFWD3 (ring finger and WD repeat domain 3)
- RPS19BP1 (ribosomal protein S19 binding protein 1)
- CC2D2A (coiled-coil and C2 domain containing 2A)
- SLC4A3 (solute carrier family 4 member 3)
- DTWD2 (DTW motif tRNA-uridine aminocarboxypropyltransferase 2)
- DPY19L2 (dpy-19 like 2)
- PLA2G6 (phospholipase A2 group VI)
- CCNQ (cyclin Q)
- HAPSTR1 (HUWE1 associated protein modifying stress responses)
- TMEM208 (transmembrane protein 208)
- ZNF227 (zinc finger protein 227)
- SLBP (stem-loop histone mRNA binding protein)
- TFAP4 (transcription factor AP-4)
- TYW2 (tRNA wybutosine-synthesizing protein 2)
- SHPRH (SNF2 histone linker PHD RING helicase)
- CCDC138 (coiled-coil domain containing 138)
- MOSPD3 (motile sperm domain containing 3)
- SLC43A3 (solute carrier family 43 member 3)
- CNTLN (centlein)
- ZNF275 (zinc finger protein 275)
- RABL2A (RAB, member of RAS oncogene family like 2A)
- MAZ (MYC associated zinc finger protein)
- RARG (retinoic acid receptor gamma)
- ITGB1BP1 (integrin subunit beta 1 binding protein 1)
- RNF111 (ring finger protein 111)
- EYS (EGF-like photoreceptor maintenance factor)
- LRRC28 (leucine rich repeat containing 28)
- MIX23 (mitochondrial matrix import factor 23)
- BORA (BORA aurora kinase A activator)
- PEX7 (peroxisomal biogenesis factor 7)
- ZNF823 (zinc finger protein 823)
- SPTB (spectrin beta, erythrocytic)
- NOL7 (nucleolar protein 7)
- COA6 (cytochrome c oxidase assembly factor 6)
- HHEX (hematopoietically expressed homeobox)
- MTCH2 (mitochondrial carrier 2)
- C5orf34 (chromosome 5 open reading frame 34)
- CLCN5 (Cl-/H+ antiporter 5)
- METTL22 (methyltransferase 22, Kin17 lysine)
- MORC4 (MORC family CW-type zinc finger 4)
- PPFIBP1 (PPFIB scaffold protein 1)
- ZC3HAV1L (ZC3HAV1 like)
- GAB1 (GRB2 associated binding protein 1)
- SET (SET nuclear proto-oncogene)
- COPZ1 (coat protein complex I subunit zeta 1)
- PET100 (PET100 cytochrome c oxidase chaperone)
- SELENBP1 (selenium binding protein 1)
- HINFP (histone H4 transcription factor)
- RAB5IF (RAB5 interacting factor)
- CYP4V2 (cytochrome P450 family 4 subfamily V member 2)
- TMEM192 (transmembrane protein 192)
- CLTA (clathrin light chain A)
- PLEKHG2 (pleckstrin homology and RhoGEF domain containing G2)
- IGFBP3 (insulin like growth factor binding protein 3)
- PIAS4 (protein inhibitor of activated STAT 4)
- POLR1C (RNA polymerase I and III subunit C)
- LAGE3 (L antigen family member 3)
- FBXW7 (F-box and WD repeat domain containing 7)
- MTSS2 (MTSS I-BAR domain containing 2)
- FBXO10 (F-box protein 10)
- SLC38A7 (solute carrier family 38 member 7)
- RBM20 (RNA binding motif protein 20)
- DDX12P (DEAD/H-box helicase 12, pseudogene)
- CCNDBP1 (cyclin D1 binding protein 1)
- RPL21 (ribosomal protein L21)
- NR1D2 (nuclear receptor subfamily 1 group D member 2)
- TMX4 (thioredoxin related transmembrane protein 4)
- MSLN (mesothelin)
- LNX2 (ligand of numb-protein X 2)
- BCAP29 (B cell receptor associated protein 29)
- SP4 (Sp4 transcription factor)
- DDN (dendrin)
- KITLG (KIT ligand)
- HYAL2 (hyaluronidase 2)
- LMO4 (LIM domain only 4)
- LMBR1 (limb development membrane protein 1)

Low expression (100):
MCOLN2, SRD5A3, TRIM29, PXYLP1, FDFT1, KMT2B, CUX2, AZGP1, SOX12, DNAL4, BAIAP3, PUM2, NRBP2, KCTD21, CCDC15, ARNT2, ZBED8L, EID2, FBXW8, SPAG17, PTTG1IP, MICB, TSPAN3, PRR3, TXNDC16,
MLLT6, GPHRA, KLHDC10, ORMDL1, DNAH6, ZFP37, PHYKPL, SCLT1, POC1B, IGFBP5, SPATA2, H2AC18, CETN1, SMARCD3, FHIT, CDKN1C, C19orf25, F2R, MIEN1, SFXN5, PECR, DOCK4, PSEN1, ZBTB38, HAPLN3,
PLGRKT, KALRN, BDNF, CKM, ATF6B, MIGA2, RHOQ, TAPT1, CD47, UPF3A, KLC1, GLRX, OASL, PEX19, SF3B4, PKHD1, ARHGEF4, MARCKS, ZC3H10, LMCD1, POLR2M, CYBA, NDUFAB1, MID1IP1, GON7,
GCH1, NBPF20, UBE2L6, METTL26, UBAP1, UPRT, SNRPF, SDHAF4, TJAP1, GPATCH3, ZNF304, TUFT1, ARID5B, FTH1, CA8, CTDNEP1, SPATA33, MT1L, PSMB9, PKLR, ZFYVE19, FAM193A, ZNF408, DDAH2, NHLRC3
